# CPC006 U937 6H-artesunate-10.0

Organism: Homo sapiens
Source: Enrichr library LINCS L1000 Chem Pert
Set type: genes differentially expressed after treatment with a drug or compound
Resource: https://clue.io/

Up-regulated or higher (91):
ABR, ACD, ACOX1, ACSF2, ACTL7A, ADH5, ADRA1A, AHCY, APOOL, AQP1, ASB6, ASRGL1, ATP11B, ATXN2L, BAHCC1, BLTP1, BTBD3, BTF3P11, BZW1, C2CD5, CD36, CD55, CDH3, CEP76, CIZ1,
CNPY3, COL8A2, CPD, CYP2W1, DDX31, DNAH9, DNASE1L2, DNMT1, DPT, DRD2, DYNC1LI2, DYRK2, ELAVL1, EPOR, FRMPD4, FUT1, GART, GMFB, GRID2, GTF3C2, HDGFL3, HSPA14, HTR2C, HTR3A, IGFBP1,
IGFBP2, IL27RA, JAG2, KCND3, LAMB4, LDAH, LGR5, LILRA6, LIMCH1, LONP2, MAPRE3, MPZL1, N4BP2L2-IT2, NCKAP1, NR4A3, OGT, PDIA5, PIP4K2A, PPP1CA, PPP2R5D, PSMG1, PTPRF, PXN, QPCTL, RELB,
RREB1, SFRP1, SLC27A3, SMYD3, SNAP25, SNCA, SYTL2, TBC1D1, TPI1, TRIM13, TSKU, TXNRD1, ZNF821, ZNF83, ZWILCH, ZXDC

Down-regulated or lower (51):
- ADA (adenosine deaminase)
- ADAMTS8 (ADAM metallopeptidase with thrombospondin type 1 motif 8)
- AKR1C1 (aldo-keto reductase family 1 member C1)
- ASAP3 (ArfGAP with SH3 domain, ankyrin repeat and PH domain 3)
- ATF4 (activating transcription factor 4)
- ATP6V1C1 (ATPase H+ transporting V1 subunit C1)
- ATXN7L1 (ataxin 7 like 1)
- BABAM2 (BRISC and BRCA1 A complex member 2)
- CASKIN2 (CASK interacting protein 2)
- CASP6 (caspase 6)
- CAST (calpastatin)
- CCNF (cyclin F)
- CDC45 (cell division cycle 45)
- CDH10 (cadherin 10)
- CEP97 (centrosomal protein 97)
- CHCHD7 (coiled-coil-helix-coiled-coil-helix domain containing 7)
- CLDN7 (claudin 7)
- COMT (catechol-O-methyltransferase)
- CTSD (cathepsin D)
- CYFIP1 (cytoplasmic FMR1 interacting protein 1)
- CYP1A1 (cytochrome P450 family 1 subfamily A member 1)
- DDX19A (DEAD-box helicase 19A)
- DIMT1 (DIM1 rRNA methyltransferase and ribosome maturation factor)
- DPF2 (double PHD fingers 2)
- EIF1B (eukaryotic translation initiation factor 1B)
- EPS15 (epidermal growth factor receptor pathway substrate 15)
- EXT1 (exostosin glycosyltransferase 1)
- FXYD5 (FXYD domain containing ion transport regulator 5)
- GJB5 (gap junction protein beta 5)
- HAB1
- HADHA (hydroxyacyl-CoA dehydrogenase trifunctional multienzyme complex subunit alpha)
- HADHB (hydroxyacyl-CoA dehydrogenase trifunctional multienzyme complex subunit beta)
- HLF (HLF transcription factor, PAR bZIP family member)
- HOXD10 (homeobox D10)
- HSPH1 (heat shock protein family H (Hsp110) member 1)
- HUS1 (HUS1 checkpoint clamp component)
- IFNA2 (interferon alpha 2)
- IGHM (immunoglobulin heavy constant mu)
- LPGAT1 (lysophosphatidylglycerol acyltransferase 1)
- MELK (maternal embryonic leucine zipper kinase)
- NCOA3 (nuclear receptor coactivator 3)
- NPRL3 (NPR3 like, GATOR1 complex subunit)
- PHGDH (phosphoglycerate dehydrogenase)
- PRKAR1A (protein kinase cAMP-dependent type I regulatory subunit alpha)
- RMC1 (regulator of MON1-CCZ1)
- RNMT (RNA guanine-7 methyltransferase)
- STK10 (serine/threonine kinase 10)
- TDRD3 (tudor domain containing 3)
- TNFRSF11B (TNF receptor superfamily member 11b)
- ZNF287 (zinc finger protein 287)
- ZNF586 (zinc finger protein 586)
